# GTPBP8

Organism: Homo sapiens
Source: CM4AI KOLF21J CRISPRi Gene Perturbation Atlas, Harmonizome

Up-regulated genes (252):
ABCD1, ADAMDEC1, AGFG1, AGK, AGPAT1, ALAS2, ANKRD53, AP3M2, APOL6, AREG, ASB9, ATOH7, ATP9A, B3GNT3, BCO1, C1orf146, C1orf87, C1QTNF1, C1QTNF2, C1QTNF9B, C2orf80, C8G, CALHM1, CASQ1, CAV1,
CBX8, CCDC152, CCDC166, CCDC17, CCDC198, CCDC83, CCN5, CD209, CDK16, CEP295NL, CHRNA6, CIMIP5, CISH, CLDN16, CLIP4, CNTNAP3C, COPB1, COX8C, CSDC2, CSNK2A2IP, CSPG4, CSTB, CTRB1, CXCR2, CYP2F1,
DCTN4, DHRS13, DLL4, DNAH12, DNASE1L2, DRGX, ECEL1, EEIG2, ELFN2, EPGN, EPHA5, EVL, FAIM2, FAM107A, FAM153A, FAM209A, FAM221B, FAM81B, FBXO43, FNDC9, FOXA2, FOXP3, FRG2C, GANAB, GGT6,
GJC2, GOLGA7B, GOPC, GPR179, GRIN3B, GSTT2B, GUCA1C, H1-7, H4C2, HAO2, HAPLN2, HAX1, HCRT, HCRTR2, HIGD1C, HLA-DPA1, HMBOX1, HSD11B1, HTR3C, ICAM2, IDI2, IFIT2, IL16, IL17B, IL33,
ILK, KCNE1, KCNT1, KCTD14, KCTD7, KIAA1210, KLC4, KLF1, KLHDC8B, KLK15, LAMB4, LGALS12, LGR6, LOC124900192, LORICRIN, LPL, LRRC56, LRRC63, LRRC66, LRRIQ3, LSM5, LTB, LTB4R2, LTBP2, LTF,
MAGEB3, MAP1A, MAP3K12, MARCKS, MARF1, MB, MEPE, MIA, MLLT6, MLN, MMP10, MNMIP1, MPHOSPH10, MRPL17, MRPS33, MS4A4A, MTTP, MXD4, MYL3, MZB1, NCCRP1, NCLN, NDUFS3, NDUFV3, NFYC,
NGEF, NIBAN3, NLRP10, NLRP14, NPFF, NPY1R, NR4A3, NUDT3, OLIG2, OR14A16, OR2AG1, OR56A4, OR6A2, OR9K2, OSBPL7, P2RX1, PARP3, PASD1, PAX6, PCDHAC1, PCDHGA3, PCP4L1, PGBDF, PGR, PIGZ,
PKD2L1, PLA2G4E, PLAAT4, PLAAT5, PLEKHA4, PLEKHG5, PLIN4, PMS2, POF1B, PPOX, PRKAA1, PRR4, PRSS55, PSMD13, PVALEF, QRFP, QSOX1, RAB7B, RASSF2, RCN2, RCSD1, RFPL3, RGL4, RGS13, ROM1,
RPL18A, RPLP2, RPP14, RPS12, RPS27A, RSL24D1, RTN4RL1, SCNN1G, SERPINB5, SERPINB9, SETDB1, SIRPG, SLC22A25, SLC25A45, SLC49A3, SLMAP, SMIM5, SMPD3, SOAT1, SPA17, SPACA9, SPATA46, SQOR, STYXL2, TBCE,
TEX36, TEX52, THNSL1, THNSL2, THTPA, TMEM132D, TMEM250, TMEM255A, TMEM89, TMPRSS15, TNS2, TP53I3, TRIM4, TUBA8, TUBB8, UBE2E1, UCP3, UTP25, VCX3B, WDR18, WDR82, WFDC10A, WFDC12, WNT5B, WNT8B,
ZC3H11D, ZNF575
